# NRL DEFICIENCY MOUSE GSE8972 CREEDSID GENE 656 DOWN

Organism: Mus musculus (genes given as human orthologs)
Source: ChEA3 benchmark signatures
Content: genes that go down after a single transcription factor is knocked out, knocked down or overexpressed (GEO study)

Genes (341):
PSMA4, DDX17, GNAI3, ABCD3, ADGRL1, CHD4, SMOC1, FLCN, ATP5F1E, BRI3, UBTF, COMMD4, CIRBP, COPA, DYNC1H1, DDR1, PTOV1, JUND, YPEL3, NFKBIB, SRRT, PTMS, RETREG2, PKIG, TULP1,
FDPS, PPP1R14B, CCND1, ZMIZ2, DYNLL1, AKR1A1, CXXC1, HIGD2A, SPG21, GALNT1, POLR2K, DKK3, ENTPD4, PPP2R1A, TMED4, ZNF292, MIDN, HMGB3, TUBB2A, IGFBP2, A4GALT, ATP9A, SYT11, TIMM13, PSMD1,
SNAP25, RUNDC3A, KCNE5, CENPB, MAGED1, RPS23, BIN1, BROX, NUDT4, RAC1, GLDC, SLC2A1, DIPK1B, CST3, RNF10, DDAH2, PTPA, TEAD2, MYCL, PTPRS, USP34, CNOT1, TSPAN9, PISD, FEZF2,
SEC61A2, COX6C, RDH11, PLXND1, IARS2, TIMM44, WDR6, CUTA, CBFB, YJU2, ARHGEF7, RPL36, TRIM28, ITM2C, LAMP1, SREBF1, RPL41, GRINA, RCC2, TMPO, PIGK, MARCKS, FOXO3, TRPC4AP, RAF1,
MRM3, ANKRD33B, GSK3A, ANKRD10, DCTN1, TMEM259, FASN, RAB4A, TMEM165, U2AF2, SAG, ARL6IP1, ING1, NAPA, SEM1, PDC, UNC50, ATP6V0C, UQCRQ, MXD3, RNF167, LLGL1, AAMP, TMEM223, DAZAP2,
EPN1, SNHG6, ATF4, UBE2I, SMPD2, SDHB, ATP6V0E2, USP10, BLCAP, EIF4A3, AHCYL1, ARF1, EGLN2, SEC16A, GPS1, PPP6R3, MAPK7, SENP3, CUL4A, PLP2, DVL1, RPL34, YIPF3, MEG3, ZWINT,
SF3B5, AXIN1, DNAJC8, GSTM5, AKT1, PLA2G4F, RBM42, FLII, WBP1, H2AZ2, SESN1, CSNK1D, SIN3B, ARF5, PTPN1, UBR4, TEF, EWSR1, JMJD6, ZBTB17, GRK6, SNRPB, DTX1, CTNND2, RAP1GAP,
SPATA13, MBD3, TMOD3, PPP2R2B, ARFGAP2, PTP4A3, SDHD, SGTA, SPNS1, GHITM, RPS11, MCRIP1, PRKACB, SAMM50, RBX1, POLR2A, MED12, TMEM234, ABCA4, PSME4, CLPTM1, RPS28, KIF22, SEC13, RNF145,
NPEPPS, NPC2, NOTCH1, CTSD, MED27, RPL13, USF2, HINT1, COX7C, PSMA2, LRWD1, IMP3, SCARB1, SAR1A, IDI1, USP5, ABL1, NDRG1, ABHD14A, CSNK1G2, NDUFA7, HDAC5, CYB5R3, PSMB6, GNB2,
HGS, ACIN1, APBA2, MPRIP, PSMD8, BASP1, SAP30L, LRRC59, PGM2, SMARCD1, H2AC16, EIF3G, ADD1, TLE5, MDH2, EIF1, CHMP6, SSR3, CYTH2, LDLR, ARL2BP, ESD, COPB2, SNX4, UQCRC1,
MFGE8, RBFOX2, MFNG, MYL12B, TUBG1, ATP1B3, TDG, SF3A2, GPAM, USP3, UQCR10, KPNB1, BTG2, NUMA1, EIF4G1, RNPS1, DHRSX, LLGL2, CTDSP2, PITPNM1, CORO1C, SIN3A, DDX39B, ARHGAP39, RXRB,
FAM107B, NRBP1, HDGF, PSMB3, LDB1, HES6, UNC119, PSMD13, RPL8, TXNL4A, CDC20, CLK1, MACF1, ABHD16A, VPS72, CRX, CTPS1, MORF4L2, COL9A1, RABAC1, DPM3, SQSTM1, ECE1, CKB, SFT2D1,
FBL, RPS19, COG6, SLC25A25, CCNDBP1, RBM3, SUMO3, SURF4, PPP2R5D, KDELR1, ZNRD2, XPO6, NDUFV1, BCL2L13, NUDT3, PPP2R5C, HSP90AB1, POLD2, UBP1, MED24, PSMD3, RMND5A, DCTN5, PNRC2, DPYSL4,
SPATS2, MAF1, SEC14L2, MT1A, PSMD4, THRA, SRP9, JTB, GAS5, APOE, CMTM7, BUD31, SLC35B1, CDK9, SMDT1, DDB1
